Gene list: CRCGN008_HEPG2_24H:M19
Species: Homo sapiens
Database: Harmonizome dataset Carcinogenome Chemical Perturbation Carcinogenicity Signatures
Description: ampicillin 34.0 um perturbation at 24 h in HEPG2 (Carcinogenome)
Set type: small molecule perturbation
Association: gene-small molecule perturbation associations by differential expression of gene following small molecule perturbation
Measurement: gene expression by L1000 assay

Increased expression (66):
- IKBKE (inhibitor of nuclear factor kappa B kinase subunit epsilon)
- CYCS (cytochrome c, somatic)
- MLLT11 (MLLT11 transcription factor 7 cofactor)
- TIMP2 (TIMP metallopeptidase inhibitor 2)
- RPP38 (ribonuclease P/MRP subunit p38)
- E2F2 (E2F transcription factor 2)
- NUDT9 (nudix hydrolase 9)
- ABHD6 (abhydrolase domain containing 6, acylglycerol lipase)
- HOXA10 (homeobox A10)
- CCL2 (C-C motif chemokine ligand 2)
- HEBP1 (heme binding protein 1)
- ARL4C (ARF like GTPase 4C)
- ANO1 (anoctamin 1)
- DYNLT3 (dynein light chain Tctex-type 3)
- HOXA10-HOXA9 (HOXA10-HOXA9 readthrough)
- SNAP25 (synaptosome associated protein 25)
- JADE2 (jade family PHD finger 2)
- MYOM2 (myomesin 2)
- YTHDF1 (YTH N6-methyladenosine RNA binding protein F1)
- CYP2C19 (cytochrome P450 family 2 subfamily C member 19)
- MAP7 (microtubule associated protein 7)
- AK5 (adenylate kinase 5)
- SIRT3 (sirtuin 3)
- GDPD2 (glycerophosphodiester phosphodiesterase domain containing 2)
- TBXA2R (thromboxane A2 receptor)
- ADAT1 (adenosine deaminase tRNA specific 1)
- FOS (Fos proto-oncogene, AP-1 transcription factor subunit)
- PLK3 (polo like kinase 3)
- APBB2 (amyloid beta precursor protein binding family B member 2)
- HYAL4 (hyaluronidase 4)
- AP1AR (adaptor related protein complex 1 associated regulatory protein)
- CORO1A (coronin 1A)
- LIPC (lipase C, hepatic type)
- DEPDC5 (DEP domain containing 5, GATOR1 subcomplex subunit)
- GALP (galanin like peptide)
- OGDHL (oxoglutarate dehydrogenase L)
- SGPP2 (sphingosine-1-phosphate phosphatase 2)
- KCTD9 (potassium channel tetramerization domain containing 9)
- GABRD (gamma-aminobutyric acid type A receptor subunit delta)
- ACTA1 (actin alpha 1, skeletal muscle)
- CEP57 (centrosomal protein 57)
- TMEM38B (transmembrane protein 38B)
- MRGBP (MRG domain binding protein)
- MCUR1 (mitochondrial calcium uniporter regulator 1)
- CA8 (carbonic anhydrase 8 (inactive))
- ADGRE1 (adhesion G protein-coupled receptor E1)
- OXSM (3-oxoacyl-ACP synthase, mitochondrial)
- LOC102725023 (killer cell immunoglobulin-like receptor 2DS3-like)
- DDX51 (DEAD-box helicase 51)
- KIF20A (kinesin family member 20A)
- HAO2 (hydroxyacid oxidase 2)
- LY6H (lymphocyte antigen 6 family member H)
- ACSM5 (acyl-CoA synthetase medium chain family member 5)
- SHBG (sex hormone binding globulin)
- KIR3DL3 (killer cell immunoglobulin like receptor, three Ig domains and long cytoplasmic tail 3)
- FPGS (folylpolyglutamate synthase)
- SLC22A1 (solute carrier family 22 member 1)
- CUTC (cutC copper transporter)
- DDN (dendrin)
- STX10 (syntaxin 10)
- LAD1 (ladinin 1)
- SFI1 (SFI1 centrin binding protein)
- TXNL4B (thioredoxin like 4B)
- BIRC2 (baculoviral IAP repeat containing 2)
- DCHS2 (dachsous cadherin-related 2)
- SYN1 (synapsin I)

Decreased expression (32):
CCNB2, ISOC1, ZNF586, TIMM9, TSPAN4, CNDP2, TNFRSF21, SLC35F2, B4GAT1, GNAS, RHEB, PSMD10, OXA1L, DDX3Y, CASP7, ETS1, SPAG4, CD55, ST6GALNAC2, TENT4A, COL4A5, NR2F6, HNRNPC, NXN, TM9SF2,
REEP5, MEIS2, SLC13A3, ZNF282, MNDA, STAMBP, ACP3
